Gene list: BRD-K79459005_-666_A375_6.0_h_10.0_um
Species: Homo sapiens
Database: Harmonizome dataset LINCS L1000 CMAP Signatures of Differentially Expressed Genes for Small Molecules
Set type: small molecule perturbation
Association: gene-small molecule associations by differential expression of gene following small molecule perturbation
Measurement: gene expression by L1000 assay

Increased expression (19):
SCGB1D2, 1060P11.3, ABCA2, TUBB2A, SMA4, FOLR1, GZMB, GUSBP3, RNASE1, NUDT11, SCGB2A2, APOD, ZNF586, MAP7, LOC100272216, KLRK1, HOPX, LGALS8, LAPTM4B

Decreased expression (28):
ALB CAV1 CAV2 DHRS2 EIF3A FZD6 GPRC5A H2BC5 ID1 IGF1R ITM2C MBNL1 MDK MET MGP NAV2 PLIN2 PODXL PRKAR2B REG1A RGS5 SCD SERPINA3 SET SFRP1
TFPI2 ZBTB18 ZNF185
